Organism: Homo sapiens
Source: Harmonizome dataset Tahoe Therapeutics Tahoe 100M Perturbation Atlas
Set type: drug perturbation
Association: gene-drug perturbation associations by differential expression of gene following drug perturbation
Measurement: gene expression by RNA-seq

Increased expression (100):
HIVEP3 GPC6 ASPH MDGA2 GBE1 PRELID2 NLGN1 IMMP2L SETBP1 DST MAGI2 PITPNC1 EXOC4 ACTN1 PDIA4 LRMDA MACF1 HNRNPA2B1 PPFIA4 FMNL2 ABTB2 ATXN1 TMEM178B TLE4 ITPR1
CEMIP2 BACE2 IFRD1 PLOD2 FMN1 KHDRBS3 PAX3 CTTNBP2 ZSWIM6 HIVEP2 SPTBN1 HSP90AA1 IGF1R PDLIM5 BRIP1 EFCAB13 GLS2 NAV1 YWHAG UTRN UBASH3B COPA KIRREL1 ZMIZ1 PHC2
EXT1 MYO1E TPR PPFIBP1 SMYD3 SND1 VCL ITPR2 IVNS1ABP DYNC1H1 AFDN SDC2 AGAP1 PTK2 TBC1D22A UAP1 MYH9 SEPTIN9 SAMD4A ANK2 ASAP1 MAML3 KDM3A RNASE12 APLP2
CTBP2 EFR3B EYA1 RAD51B HSP90AB1 CALU PCDH7 RNF213 SIPA1L1 TMTC2 ZNF638 INTS6 MCL1 PACSIN2 SLC9A1 WDR1 PARVB TANC1 EZH2 NEDD4 SYNM DOCK4 CLIC4 LPP FOS

Decreased expression (100):
GAPDH, VIM, SERPINE2, NDRG1, ERO1A, GDF15, TMSB10, MT2A, VGF, DCT, NAMPT, HIF1A, HLA-B, S100A6, NUCKS1, KMT2E, PTMA, PGK1, RNF145, EGLN1, ACTG1, LOC112694756, IFI16, MDM2, CPEB2,
FTL, RPLP1, RBPJ, CD74, TMEM123, GNAS, CDC73, FN1, WDR45B, S100A9, SLC25A36, NT5C3A, ICAM1, HILPDA, A2M, IER3, RPS19, PDIA3, SETD5, RPS8, PTTG1IP, FAM162A, CHSY1, RPS6, PLIN2,
LGALS1, RPLP2, KHDRBS1, IFITM3, FOXJ3, TNFRSF19, PAN3, MKLN1, NPEPPS, VDAC1, ARPC2, PABPC1, UBC, FOSL1, MTPN, RPL35A, RPL37A, SERPINA3, CTSD, MTDH, ITGB3, RPLP0, ANXA2, HSPA5, TPI1,
RPL11, MAP3K2, EIF1, RPL19, EPS8, RPL34, MARK3, PAFAH1B1, IFITM2, TAX1BP1, HSPB1, CD63, RNF24, SSH1, RHEB, PNISR, ZNF292, TPT1, S100A10, PRKRIP1, SREK1, LOC102724023, KLHDC10, TMEM158, RPS13

Gene list: Fusidic acid_C32
Fusidic acid perturbation in C32 cell line (Tahoe Therapeutics)
